Gene list: CPC002 VCAP 24H-nylidrin hydrochloride-10.0
Species: Homo sapiens
Database: Enrichr library LINCS L1000 Chem Pert
Set type: genes differentially expressed after treatment with a drug or compound
Resource: https://clue.io/

Up-regulated or higher (62):
RC3H2 AKAP13 POLR2I HES1 DNAI2 IFT22 ADGRG1 PRKX CLEC4M BEST2 SDC1 CD74 PAWR DPF2 PBX1 NAP1L1 SEC61A2 PMEPA1 ASB4 TXNRD2 RETREG2 CDK10 S100A13 BTN2A2 C2orf68
SYDE1 C5 DYRK1B ZBTB35 FOXG1 OSM ZNF132 HEMK1 CENPN EFR3B INTS9 GCAT CEP57 CLCN4 ECEL1 MOG ARID4B KRT31 BABAM2 P2RY13 PSTPIP2 NCR1 NEUROG3 CCHCR1 FOSL1
EIF3G MARS1 DBR1 CENPC MBNL1 TANC2 CLCNKB GAA TRIM38 COMT DEFB1 IPO9

Down-regulated or lower (48):
COPS7B, CENPS, MISP, AKAP9, INPP4A, FBXO9, BNIP3, HSPA13, CD3E, CUL9, CEACAM6, ABHD2, CYBB, KYAT3, ASMTL, CTSS, NQO2, CDKN2D, AGL, NR4A3, ABCE1, CARTPT, C6orf62, PODNL1, CROCCP3,
CTSZ, CXCR5, CCNH, HLA-DRA, CDC14B, DPY19L2P2, CALHM2, COPS8, CRYZ, DYNC2LI1, GFAP, IKBKB, ATP2B1, IGFBP1, TMEM230, FBXO7, CD164, ENPP1, CAND2, ADCK2, APMAP, ATP2B2, NTRK2
